# IRS3P KO mouse GSE2556 sample 2539

Organism: Mus musculus
Source: Enrichr library Gene Perturbations from GEO
Set type: genes differentially expressed after knockdown, knockout, mutation or overexpression of the named gene
Resource: http://www.ncbi.nlm.nih.gov/geo/

Up-regulated or higher (311):
Actn1, Serpinh1, Gars1, Ndufs2, Creb3l1, Psma7, Anxa6, Tmem97, Ube2n, AI506816, Lxn, Pcna, Cfl1, Lrrc59, Colgalt1, Rpl19, Acta2, Atp6v0b, Rraga, Rpa1, Tpm4, Rpl7a, Hint1, Anxa3, Tuba1a,
Plk2, Map1s, Cd24a, Mdh2, Kdelr3, Dbi, Sdc2, Acly, Ccn4, Col5a2, Srsf2, Alyref, Srsf9, Efnb2, Gnas, Septin7, Ndufb8, Psmb3, H1f10, Rab34, Ppia, Elob, Cltc, Spg21, Hcfc1r1,
Fasn, Anxa5, Ppp1r14b, Atp6v0c, Hmgn1, Cyp1b1, Ndn, Psmd4, Prpf8, Tmem165, Uck2, Rgcc, Ran, Slc35b1, Jpt1, Arf5, Cyb5r3, Tspan7, Clic4, Actr3, Dlk1, Smarcb1, Arhgdia, Anxa1, Psmb7,
Hspe1, Hspb2, Cbfb, Anapc5, Ddb1, Gnai2, Retreg1, Twist1, Iars1, Glrx3, Col1a2, Tpt1, Rac1, Igf2, Eif4a3, Hspa5, Gapdh, Arl6ip1, Tmem14c, Bsg, Hdgf, Plac9, Txnl4a, Trim28, Selenof,
Ndufv1, Artn, Cox5b, Sdc4, Smdt1, Gng5, Dap, Comt, Col1a1, Fscn1, Npdc1, Banf1, Lmna, Arl6ip5, Eef2, Gps1, Psat1, Crabp1, F2r, Uqcrb, Zic1, Calm2, Tpm1, Anapc11, Polr2g,
Arf1, Clta, Serp1, Hsd17b12, Rps27a, Rpl23a, Cdkn2b, Cs, Tagln2, Arhgap1, Cnih1, Morf4l1, Eng, Ociad1, Slc7a5, Cops5, Cks1b, Tuba1c, Aco2, Cdk4, Fam107b, Cdk2ap1, Pkm, Pgls, Akirin2,
Uqcc2, Myl12b, Sar1a, Uqcrc1, Zmynd11, Psmb2, Gorasp2, Coa3, Uqcrc2, Trib3, Apcdd1, Top1, Actb, Csrp1, Sft2d1, Tinagl1, Lmo4, Emp3, Psma3, Mthfd2, Aimp2, Surf4, Trp53, Nr2f1, Myh9,
Cyc1, Postn, Vmp1, Dbnl, Actg1, Psph, Tpi1, Timp3, Ywhaz, 6430706D22Rik, Itgav, Chd4, Sumo3, Mapk6, Rps24, Atp5f1c, Alad, Cops6, Txndc5, Laptm4b, C1qtnf12, Hmga2, Prmt1, Bcat1, Oaz1-ps,
Atp5mk, Uqcrq, Eif1, Snhg6, Wdr1, Ssrp1, Slc3a2, Wls, Eif3g, Tuba1b, Flnb, Igsf10, Ndufa11, Kctd10, Coro1c, Cd63, Rela, Fdft1, Tubb3, B4galt2, Spp1, Dynlt1a, Erh, Ccn2, Sec13,
Lasp1, Tmem223, Capzb, Csrp2, Nhp2, Snx3, Col3a1, Fdps, Prdx1, Tmod3, Myl12a, Nutf2, Htra1, Sdhb, Tnni1, Ext1, Cdkn1c, Park7, Sgk1, Idi1, Mcm2, Psmc6, Prss23, Srm, Scd2,
Actg2, Cnn2, Asns, Psmb6, Sox2, Tubb5, Twist2, Actn4, Rpl41, Dynll1, Septin9, H2-T18, Cdc37, Mllt3, Stoml2, Atf4, Mcrip1, Fbln2, Ago2, Ctps1, Anp32b, Calm1, Actc1, Gsn, Basp1,
Ybx1, Copa, Anxa2, Gsto1, Rnf10, Tagln, Mfge8, Tubb6, Atp6v1g1, Npm1, Tgfb1i1, Krtap5-1, Pabpc1, Tmsb10, Akr1a1, Col8a1, Cyba, Strap, Rer1, Ckap4, Me1, Eno1b, Dstn, Atf5, Psma4,
Col4a1, Pgam1, Plac8, Psma2, Ldha, Manf, Arpc2, Rack1, Sqle, Snu13, Dscaml1

Down-regulated or lower (289):
2210419D22Rik, A4galt, Abcd3, Acaa2, Acadm, Adh1, Adm, Agt, Ahnak, Alas1, Amot, Ap3s1, Apbb1ip, Apod, Apoe, Arhgdib, Armcx2, Arpc1a, Atp5mj, Atp5pf, Atp6v1a, B2m, BC023829, Bgn, Bmp1,
Btg1, C1ra, C4a, Calml4, Capn6, Cask, Ccl9, Cd164, Cd47, Cd99, Cdk16, Cebpa, Cebpd, Col6a1, Col6a2, Col6a3, Cox6a1, Cox6c, Cox7a2l, Cox7b, Cox7c, Cpe, Cpt1a, Cst3, Ctdsp2,
Ctsa, Ctsd, Ctsl, Cxcl12, Cyb5a, Dcn, Ddah2, Ddx17, Dkk3, Dnm1, Eef1a1, Eif2s3x, Eif3l, Eif4a2, Emp1, Enpp1, Enpp2, Erdr1x, Errfi1, F3, Fkbp9, Fstl1, Fth1, Ftl1-ps2, Gaa,
Gas1, Gas2, Gas6, Gbp3, Gdi1, Gja1, Glmp, Gm10221, Gm4354, Gnai3, Gpx3, Grcc10, Grina, Grn, Gstm1, Gstm2, H19, H1f0, H1f2, H2-D1, H2-K1, H2-K2, H2-Q7, H2-T13, H2-T22,
H2ac6, H2af-ps2, H2az2, H2bc4, H3f3a, H6pd, Hif1a, Hk1, Hmox1, Hopx, Hspa1b, Hspa8, Ifi204, Ifi27, Ifi27l2a, Ifi30, Ifit1, Ifit3, Ifitm3, Igf2bp2, Igf2r, Iigp1, Il1r1, Il1rn, Il6st,
Irf9, Irgm2, Islr, Itm2b, Bri3, Kng1, Lamp1, Lamp2, Laptm4a, Lgals1, Lgals3, Lgals3bp, Lgals9, Lima1, Litaf, LOC100504882, Lox, Lpar1, Lpl, Lpp, Lrp1, Lum, Ly6a, Ly6c1, Ly6e,
Maged1, Maged2, Man2a1, Marcks, Mcm4, Meg3, Mmp14, Morf4l2, Mrfap1, Mt1, Psap, Myadm, Naga, Ndrg1, Nedd4, Nisch, Nnt, Nono, Npc2, Nrep, Nrp1, Nt5dc2, Nucb1, Numa1, Ogfr,
Osmr, Pcolce, Pdcd4, Pdgfra, Pdha1, Pdpn, Penk, Pgm2, Pgrmc1, Phka2, Pld3, Plin4, Plk3, Plp2, Plpp3, Pltp, Ccn3, Pnp, Polr2k, Ppl, Ppp3ca, Prdx4, Prkar1a, Prnp, Pros1,
Psmb8, Ptms, Ptn, Ptx3, Pmp22, Rab9, Rad21, Rasa3, Rasa4, Rbbp7, Rbm3, Rere, Rin2, Rpl10, Rpl10a, Rpl13, Rpl18, Rpl21, Rpl22l1, Rpl27a-ps4, Rpl3, Rpl34, Rpl37, Rpl5, Rpl7,
Rplp0, Rplp1, Rps15a, Rps16-ps2, Rps18-ps6, Rps2, Rps23, Rps27rt, Rps3a1, Rps5, Rps6, Rps7, Rspo2, Rsrp1, S100a11, S100a13, S100a4, S100a6, Sat1, Scpep1, Selenbp2, Sem1, Serpina3g, Sfrp2, Sgce,
Sh3bgrl, Slc35b2, Smoc2, Snai2, Snrpg, Sod1, Sparcl1, Sptbn1, Add1, Srsf5, Sun2, Tap1, Tceal9, Tgfbi, Tgtp1, Thbs1, Thbs2, Thra, Tle5, Tmed3, Tmem119, Tmem176a, Tmem176b, Tmsb4x, Tpp1,
Trim25, Tsc22d1, Tspan6, Uba7, Ubc, Ugdh, Uqcrh, Usp18, Vcam1, Vcan, Vkorc1, Vsnl1, Xist, Ypel3

Study: GSE2556
